Organism: Homo sapiens
Source: CM4AI KOLF21J CRISPRi Gene Perturbation Atlas, Harmonizome

Up-regulated genes (220):
ADGRD1, ADRA2A, AGAP2, ALDH3A2, ANGPTL3, ANKK1, APBB3, ARL5C, ART1, ATOH8, BATF2, BBS5, BCL9L, BICC1, BTLA, C17orf100, C6orf58, CABP4, CAPN14, CCDC187, CCL27, CCR6, CD22, CDH17, CDH22,
CEACAM21, CFAP46, CLEC3A, CNDP1, CNKSR3, CNTFR, COMMD3, COXFA4L2, CPSF7, CRH, CRYBA4, CSNK2A3, CST7, CXCL1, CXCL13, CXCR6, CYP2C8, CYSRT1, DCAF12L2, DLK1, DOT1L, DYNC1I2, DYNLT5, DYRK4, EID3,
ELAVL1, ERVV-1, ETV3L, ETV5, EVPLL, EXOC3L1, F10, F7, FANCC, FCN3, FILIP1L, FIMP1, FLT4, FNDC1, FNDC8, FOLR1, FOXP3, FRAT1, GABRB1, GABRP, GATA3, GDNF, GFY, GGT5, GJC1,
GOLGA6L4, GPR75, GPR85, GRAP2, H1-6, HAL, HEPHL1, HES2, HSF5, HTRA4, ICAM5, IFITM10, IFT70B, IGSF22, IL16, IL19, IMPG2, INSR, IP6K3, IRAG2, JPH2, KCNG2, KCNIP4, KIAA1328, KIAA1671,
KIF3A, KLHL33, KLK4, KLK7, LAMB4, LCT, LDHC, LIFR, LRRIQ4, LY6G6D, LY6H, LYNX1, MAP3K20, MDGA1, MTRF1, MTTP, MUC1, MUC16, MYADML2, MYF5, MYO7B, MZB1, NAPSA, NBPF8, NEIL1,
NEU4, NHLRC1, NHLRC4, NKX6-2, NPM2, NTN1, NTSR2, NUTM2A, OAF, OPRK1, OR10A2, OR2A42, OR52N4, OXCT2, P2RY8, PAM16, PCDH12, PCDHA11, PI4KA, PLA2G4E, PLEK, PNOC, PODNL1, PRAG1, PRB1,
PRDM7, PRODH2, PRR18, PSORS1C1, PTTG1, RAC2, RGS8, RIBC1, ROM1, RSPH9, RSPO3, SAXO4, SCGB1A1, SELENOS, SEMG1, SETX, SFRP5, SHISA3, SIGLEC6, SLA, SLC10A6, SLC2A11, SLC33A1, SLC39A4, SLC6A15,
SLC6A20, SNAI1, SP8, SPACDR, SPNS2, SPRR2F, STAR, STK3, SYTL4, TAS2R3, TBX20, TECTA, TEX29, THPO, TIGD2, TLL2, TLR8, TMEM132E, TMEM176B, TMEM229A, TMOD1, TNC, TNFRSF11A, TNN, TRIM22,
TRIM77, TRPC5OS, TRPC7, UCP3, UQCC1, VAV1, VN1R1, VSIG1, WDR45B, XKR7, YIF1B, ZCWPW1, ZFP57, ZMYND8, ZNF222, ZNF283, ZNF526, ZNF835, ZNF99, ZPBP

Silenced gene: GPSM3
